Organism: Homo sapiens
Source: Enrichr library LINCS L1000 Chem Pert
Set type: genes differentially expressed after treatment with a drug or compound
Resource: https://clue.io/

Up-regulated or higher (35):
- PPP1R14B (protein phosphatase 1 regulatory inhibitor subunit 14B)
- COX7A2 (cytochrome c oxidase subunit 7A2)
- AKT1 (AKT serine/threonine kinase 1)
- CDKN2D (cyclin dependent kinase inhibitor 2D)
- ZZEF1 (zinc finger ZZ-type and EF-hand domain containing 1)
- TM4SF1 (transmembrane 4 L six family member 1)
- ADCK2 (aarF domain containing kinase 2)
- PKP3 (plakophilin 3)
- PPIL2 (peptidylprolyl isomerase like 2)
- EHD4 (EH domain containing 4)
- ZNRF4 (zinc and ring finger 4)
- CAPRIN1 (cell cycle associated protein 1)
- CRYGB (crystallin gamma B)
- AASS (aminoadipate-semialdehyde synthase)
- CETN1 (centrin 1)
- ZSCAN12 (zinc finger and SCAN domain containing 12)
- CD80 (CD80 molecule)
- ZRSR2 (zinc finger CCCH-type, RNA binding motif and serine/arginine rich 2)
- ZSCAN16 (zinc finger and SCAN domain containing 16)
- WWC2 (WW and C2 domain containing 2)
- ANXA2P2 (annexin A2 pseudogene 2)
- IL15 (interleukin 15)
- CACNA1H (calcium voltage-gated channel subunit alpha1 H)
- CAPN1 (calpain 1)
- GNAT1 (G protein subunit alpha transducin 1)
- ANXA2P1 (annexin A2 pseudogene 1)
- ITGB5 (integrin subunit beta 5)
- IGHM (immunoglobulin heavy constant mu)
- IMPDH1 (inosine monophosphate dehydrogenase 1)
- QKI (QKI, KH domain containing RNA binding)
- CLEC4A (C-type lectin domain family 4 member A)
- NPR2 (natriuretic peptide receptor 2)
- ICA1 (islet cell autoantigen 1)
- DDR2 (discoidin domain receptor tyrosine kinase 2)
- ASCC3 (activating signal cointegrator 1 complex subunit 3)

Down-regulated or lower (33):
KDM5A, AGGF1, HNRNPL, DNAJC9, CR2, ASB4, CDC25A, BATF, CENPC, ABHD4, CA12, CYB5B, TARBP1, AHNAK, FEZ2, C6orf62, DDX19A, EML3, DPP6, C19orf53, PRKACA, NAXD, SRC, ARHGAP28, ATRN,
PTK2, TXNDC9, PAK6, IFNA2, EED, FHL1, NUP160, DSG2

Gene list: CPC014 VCAP 24H-BRD-K16331660-10.0
